# Kawain

Organism: Homo sapiens
Source: Enrichr library LINCS L1000 Chem Pert Consensus Sigs
Set type: genes differentially expressed after treatment with a drug or compound
Resource: https://maayanlab.cloud/sigcom-lincs/#/Download

Up-regulated or higher (243):
AGR2, POLA1, TFRC, COMMD10, MDH1, ITGA6, TMEM14B, PPP1CC, APOB, BEX1, HSPA8, CALML5, POLG2, COCH, MSH2, SLC25A5, MSMB, PRR4, SELENOT, CTSK, TCP1, BAX, RTN1, KMO, ADGRG2,
CAPZA2, TM4SF1, DCTPP1, TMC5, PAQR4, IFRD2, DNAJA3, DHRS2, RELN, TDO2, TCEAL2, HERPUD1, MAGEA6, ALDOB, CCK, TUBA1A, CORO1C, SOX9, MGP, STEAP3, FBXO21, CHGB, SIGMAR1, FCGBP, AMPH,
WEE1, NPTX2, GNPTAB, ARL6IP1, ANGPT1, STOM, MMP12, SAP30, HOXA10, RNF130, KCNMA1, DSTN, MAGEA3, GCHFR, ACP5, PPIC, NID2, CHP1, JPT1, TRMT2B, CD40, PIAS2, OSMR, TBCB, ZNF207,
NUDT11, FGL2, CLDN1, HELLS, TAF13, ADIRF, RAPGEF5, ELOVL2, IKZF1, C1S, OLFM1, FANCL, LITAF, SNAP23, FXYD5, LYZ, PWP1, SMS, TM2D1, ADAT1, RBBP4, STIMATE, ALDH9A1, TFAP2A, MEF2C,
MMP9, S100P, ABCG2, LRRC37A3, HK2, FXYD6, MAGEA12, PTP4A1, UBE2N, PSMD10, CAV1, SLC12A2, ADORA2B, DUSP1, LSM2, PEG3, CXCL13, CD44, RBMX, EIF5A, MCM2, PLK2, GPATCH8, VCAM1, CEACAM5,
PDE4B, EIF5, CCL2, TMEM230, DNAJA1, LDB2, NETO2, WIF1, IGFBP1, SNRPB, RRM2, PER2, CYB5R2, CAPNS1, MPHOSPH8, FGF13, BTBD3, SLC16A1, TRAM1, ITIH2, MUC4, FAR2, EXOSC2, WDR7, PLA2G7,
COX7A1, NEFM, NUP153, DAXX, CRP, SOD2, RARRES1, JAK2, COL9A3, TRIM2, NCK1, TMX4, CGRRF1, ZNF652, CDKN2C, LAMA4, HACD3, MUC5B, IFITM3, ELF5, PCNA, USP6NL, ORM1, COL6A3, ADAMDEC1,
CTSS, SLC6A15, DNAJC12, PRKAR2B, CADPS2, CALD1, FN1, DHTKD1, SOBP, TMEM158, TMSB15A, APOO, MRPL42, KRT13, SOX11, PRKACB, C1R, GLCE, L1CAM, PBLD, ZNF532, C1QA, VNN1, CNN3, CP,
RANBP1, JAM3, EXOG, AGTR1, FBXO11, ATG12, YWHAQ, SH3BGRL, GABRP, B9D1, TSPAN8, UGP2, FGFR2, POLR2I, NPY1R, SMURF2, C2CD5, RAB40B, GPR22, WNT5A, PRNP, CEACAM7, SERPINB9, COL4A2, GPD1L,
TMT1A, PPP1R16B, DNAJC6, FRZB, HHEX, ALDH1A1, GSN, DLK1, CHST1, TUBB, SNX10, GEMIN2, NRN1, XYLT1, EIF2S3, POLR2K, ETNK1, A2M

Down-regulated or lower (244):
AAMDC, ACADVL, ACKR3, ACSL1, ACTN1, ADD1, ADGRA3, ADM, AEBP1, AHCYL1, AHNAK2, AHSP, AKR1C1, AKR1C2, AKR1C3, ALAS2, ALG8, ALPK3, AMACR, ANK2, ANKRD49, AQP1, ARAP2, ARHGEF12, ARMCX2,
ASNS, ATF3, ATP2B1, ATP6V1D, AUTS2, BCAM, CA12, CANT1, CCDC81, CCNL2, CCR7, CD74, CDC42EP3, CDCA4, CDKN1B, CFD, CLNS1A, CLTB, COG2, COMMD8, COMP, COQ8A, CPA3, CREB1, CRYBG1,
CSRP1, CST6, CTSG, CTSV, CXCL14, DDX60, DEFA4, DEFB1, DHCR7, DSP, ECM1, EFNB2, ELN, EMP3, EPHA4, EPHB2, EPS8L1, ERBB4, EREG, ESRP1, F13A1, F3, FBLN5, FBXL12, FERMT2,
FLRT3, FNDC3B, FOLR1, FOSL2, GAB2, GADD45B, GALNT3, GAS6, GATA6, GBP2, GLB1L2, GMPR, GOLM1, GPR183, GPX3, GSTP1, GULP1, HBB, HBD, HERC5, HERC6, HIP1R, HLA-B, HMG20B, HMOX1,
HPN, ID4, IFI27, IFI44, IFI44L, IFI6, IFIH1, IFIT1, IFIT2, IFIT3, IGF1, IGFBP2, IGFBP6, IMPA2, INPPL1, IRF7, ISG15, JRKL, KCNJ15, KLF10, KLF13, KLF2, KLK10, KLK11, KLK5,
KLK6, KLK8, KMT5B, KRT1, KRT14, KRT5, KRT6A, KRT6B, LBH, LIF, LPXN, LSM5, LYN, MAL, MCTP1, MECOM, MERTK, MRPL48, MT1E, MX1, MXRA5, MYCL, NAT1, NDRG1, NDUFS8,
NFATC3, NGRN, NOTCH3, NPC1, NPC2, NSG1, NUP62, NXN, OXTR, P2RY2, PAK1, PAN2, PARD3, PARP8, PDZK1, PKM, PLEKHB1, PLIN1, PLTP, PMM2, PPFIA1, PPP1R13L, PTOV1, RAB25, RAD23A,
RASGRP1, RBBP8, RBM47, RBMS1, RCAN1, RCN1, REC8, RESF1, RNASE1, RSF1, RTN2, S100A12, S100A14, S100A2, S100A8, S100A9, SCGB1D2, SCGB2A1, SCGB2A2, SCNN1A, SCYL3, SERPINB2, SERPINH1, SFTPB, SLC6A8,
SLC75A1, SLC7A11, SLCO2A1, SORL1, SOSTDC1, SPINK1, SPRR1B, SST, STX3, STXBP2, TACSTD2, TAX1BP1, TBC1D16, TENT5A, THBD, THEMIS2, TJP2, TKTL1, TM7SF2, TNC, TNIP1, TNNT1, TPBG, TPSAB1, TPSB2,
TRAF3IP2, TREM1, TSC22D3, TXNDC9, TYR, TYRP1, UBXN6, UCHL1, UCP2, UPP1, VCAN, VEGFA, VTCN1, WSB1, ZBTB18, ZNF211, ZNF22, ZNF266, ZNF395
